Organism: Homo sapiens
Source: Enrichr library LINCS L1000 Chem Pert
Set type: genes differentially expressed after treatment with a drug or compound
Resource: https://clue.io/

Up-regulated or higher (33):
- ACKR3 (atypical chemokine receptor 3)
- ACTG2 (actin gamma 2, smooth muscle)
- ADAMTS1 (ADAM metallopeptidase with thrombospondin type 1 motif 1)
- AK1 (adenylate kinase 1)
- BAX (BCL2 associated X, apoptosis regulator)
- CAPN1 (calpain 1)
- CDH2 (cadherin 2)
- CHAC1 (ChaC glutathione specific gamma-glutamylcyclotransferase 1)
- DDX3Y (DEAD-box helicase 3 Y-linked)
- DHRS7 (dehydrogenase/reductase 7)
- GPER1 (G protein-coupled estrogen receptor 1)
- GREM1 (gremlin 1, DAN family BMP antagonist)
- GSTA4 (glutathione S-transferase alpha 4)
- HEBP1 (heme binding protein 1)
- KDM5D (lysine demethylase 5D)
- KRT13 (keratin 13)
- LGR5 (leucine rich repeat containing G protein-coupled receptor 5)
- LRRN3 (leucine rich repeat neuronal 3)
- MAN1A1 (mannosidase alpha class 1A member 1)
- MET (MET proto-oncogene, receptor tyrosine kinase)
- NEBL (nebulette)
- PENK (proenkephalin)
- RBP1 (retinol binding protein 1)
- RND3 (Rho family GTPase 3)
- SCD (stearoyl-CoA desaturase)
- SCGB1A1 (secretoglobin family 1A member 1)
- SOX11 (SRY-box transcription factor 11)
- SQSTM1 (sequestosome 1)
- ST6GAL1 (ST6 beta-galactoside alpha-2,6-sialyltransferase 1)
- TGM2 (transglutaminase 2)
- TMEM47 (transmembrane protein 47)
- TRIM2 (tripartite motif containing 2)
- WFDC2 (WAP four-disulfide core domain 2)

Down-regulated or lower (27):
ANXA1, ARHGAP29, CA12, CD200, CHIC2, CLC, DMTF1, EIF4A1, ENPP1, GPX3, H2BC8, IGFBP7, INPP4B, LOC728855, MICAL2, MYBL1, NRGN, PLAU, PXMP2, RPIA, SCGB2A1, SLC26A2, SPOCK1, SRSF7, TCTN1,
UAP1, XIST

Set: LJP007 MCF7 24H-PD-0325901-0.12
